TWEAK
Organism: Homo sapiens
Source: CytoSig, expression response to cytokine treatment

Most responsive genes, best first:
Up: TNFAIP3, BTN2A2, TNFAIP2, EHD1, NFKB2, NUP153, ETS1, NFKBIA, ZNF267, JUNB, BIRC2, MAP3K14, CD82, GADD45A, IRF1, FGD6, NFKB1, DRAM1, SDC4, G0S2, DUSP10, PANX1, HBEGF, TNIP2, IFNGR2, FOSL1, PPIF, DDX58, RNF19B, STAT5A, PARP12, ZMIZ2, CLK4, EFHD2, CDC42EP4, TNIP1, OXTR, TNFRSF10B, ARNTL2, TAF4B, IL6ST, OTUD4, PLA2G4C, PSMB10, ANKLE2, HIVEP1, DTX4, RAB9A, SLC12A7, RGS16, RFX5, SPHK1, ARL6IP5, IER5, TAPBPL, PAPSS2, NECAP2, NOCT, PLEC, IFNAR1, CD44, PLEKHG3, CDK6, CREB3, TAP2, TRAF4, RAC2, RRS1, HIVEP2, RANGAP1, NXT1, TICAM1, EDN1, BAZ1A, GJC1, SLC25A37, CSRP1, UAP1, CD47, SQSTM1, TYK2, PPRC1, STX4, ITGA2, METTL1, REL, C3orf52, MAFF, NMI, HLA-F, FJX1, CHST11, PFDN1, PTGS2, SPATA2, POGLUT1, MFHAS1, PML, SH2B3, KLF6, TAPBP, FCHSD2, ANKRD27, RELA, PRDM1, PHF10, NFKBIB, DUS4L, ITGAV, CD58, BTN3A1, IRF2, GPR157, NOLC1, MAP7D1, GEM, DPH2, TBC1D4, PITPNB, NRAS, IFNAR2, PSMB8, PAK1IP1, NRIP1, LHFPL2, TOMM34, MAK16, SACS, PDCD5, TAB2, VPS37C, SRPK1, BID, SQLE, PRRC2C, EMP3, TNFAIP8, MMD, C11orf68, VASH2, GABPB1, GRPEL1, STK10, WBP2, ELF4, EGR2, LRRC8B, S1PR2, MAP3K5, GNA12, AZIN1, NAMPT, PPP1R15A, VEZT, GRINA, CYB5A, DIS3, IQSEC1, EGR3, SLCO3A1, NAV2, TRADD, GPATCH2L, WDR48, ACTN1, UGCG, POLR3D, SMURF1, CAMKK2, RNF114, APEX2, TXLNG, TANK, DDX21, AP1AR, YRDC, WDR4, ADTRP, STAT1, DDX42, PARP8, YARS2, NEDD4L, TSPO, TTC27, PSME4, TFE3, TRIP10, ERAP2, NFE2L2, GCDH, STOML1, SPATA5L1, POLR1C, TDRD7, DDA1, SLC39A6, GRWD1, MRPL4, B4GALT5, HIVEP3, KBTBD2, TP53BP2, METTL2B, SPEN, PFN1, SLC4A7, MAX, C6orf62, KLHL36, IFNGR1, LGALS3, ZNF354A, DDX19A, ALDH1B1, NABP1, EGLN1, FBXO31, G3BP1, UTP14A, RAP1B, LRRC8D, CLN5, SLC52A2, DAXX, BUD31, NIP7, GTPBP4, RHOG, GTF3C4, KLF4, PKM, NOP16, RIPK2, PRR14, SHMT2, MRTO4, DNAAF2, STX6, PPP2R1B, TNPO2, SCAMP3, TELO2, TNFSF4, GNA13, DLD, FAR2, UBE2G2, MYO1C, PDE8A, REXO4, OPA3, ISG20L2, TRAFD1, TNFAIP1, PLXNA1, KLHL29, MCCC2
Down: MN1, AHNAK2, NAP1L3, GCNT1, GPRC5A, SYTL2, CDKN2C, EMP1, SLC20A1, TCF7L2, JADE1, LBH, RGS2, TXNIP, CBLB, GSTA4, SLC30A1, MAF, CDKN1B, ZCCHC24, ARMCX2, ARL4C, GADD45B, SLC35A1, PAN2, PLEKHA2, F2R, MSRB2, BBS10, PRKACB, CELSR2, ZMYM5, HNRNPD, ZSCAN31, PCTP, MBD5, JMJD1C, ASF1A, PDP1, CITED2, TIMP2, PPM1B, BBOF1, WFS1, PLEKHF2, TRIM45, SPATA7, RAB30, PCYOX1, IMPA2, TSPAN13, TRAM2, SOX12, PXMP4, UFL1, ARMCX3, ZNF623, TTC30A, PNMA1, DENND5B, SMIM14, ANKMY2, HSD17B11, EHHADH, ICMT, RBM6, IDH1, VWA5A, DNAJB4, PSRC1, DDIT4, SOCS5, BAZ2B, TCEAL1, PTPN13, PARP16, ZNF184, ORAI3, FKBP1B, LAMB1, PIGP, AVPI1, DCK, RIT1, KLHL12, ATP7A, TRIM2, PPL, ZNF211, SLC2A1, TSPYL4, BRD8, AZI2, GSE1, FNBP1L, NFYB, BPTF, BHLHB9, EAPP, HCFC2, CETN3, TUBA4A, PEX11A, ERMP1, LIN7B, FAM114A2, UGP2, EPM2AIP1, FANCL, ATP8B1, CAPN7, UAP1L1, HSPBAP1, SLC38A2, ZBTB18, SCAF4, TRIB2, FAM8A1, SEPHS1, GPSM2, TMEM53, CNOT3, GTF2IRD1, PHYH, ZNF185, RFXAP, ZMYM3, CDC7, RBBP6, SPDL1, CEP162, LPIN1, C1GALT1, SARAF, AKR1C3, SGSM2, PXDC1, NPR2, TAF15, SECISBP2L, FAIM, UBL3, TNS1, CNOT8, ZNF532, ADORA2B, ANKRD28, POGZ, TUBA1A, OSBPL8, IFT74, HELZ, TNRC6B, ARHGEF17, TRO, CASP6, LTBP3, RNFT1, SORT1, EDEM2, DSN1, WDFY3, CTDSPL, CUL4B, TBC1D19, TMEM19, DEPTOR, GTPBP8, POLI, OTUD3, ACP6, KAT2B, RNF146, USP47, STRN3, CTSL, RRNAD1, ERMAP, FAM13B, RNF11, ATF7IP2, PJA2, ROGDI, BICC1, NDUFC1, ELP4, SACM1L, VAMP4, HBP1, COL5A1, BBS9, PEX2, AGGF1, SCG5, MED20, JAG2, PKIA, KATNBL1, TRIM5, SUPT7L, CLPX, BET1, SERPINI1, PHACTR4, SNX16, BDH2, PAFAH1B3, ZNF451, MYO9A, PKD2, FAM102A, SLC35A5, TGFBR2, AASS, TCFL5, CEP104, HSF2, NOTCH3, FAM131A, MOSPD1, ZNF322, HMMR, RALGPS2, PHKB, MAGEH1, SMS, PPFIA4, MCCC1, MYLIP, TM2D1, FBXO21, NEK1, MEGF9, ARMT1, MBIP, ZFP37, ABHD6, PMM1, CLIP4, TCF12, ING4, SLC9A6